Set: BRD-K56343971_PLX-4032_MCF7_24.0_h_10.0_um
Species: Homo sapiens
Database: Harmonizome dataset LINCS L1000 CMAP Signatures of Differentially Expressed Genes for Small Molecules
Set type: small molecule perturbation
Association: gene-small molecule associations by differential expression of gene following small molecule perturbation
Measurement: gene expression by L1000 assay

Increased expression (60):
- ANXA3 (annexin A3)
- SIK1 (salt inducible kinase 1)
- PBX1 (PBX homeobox 1)
- AMOTL2 (angiomotin like 2)
- ERBB2 (erb-b2 receptor tyrosine kinase 2)
- NOP53 (NOP53 ribosome biogenesis factor)
- RARRES2 (retinoic acid receptor responder 2)
- FN1 (fibronectin 1)
- TARBP1 (tRNA guanosine 2 -O-methyltransferase TARBP1)
- EPAS1 (endothelial PAS domain protein 1)
- HNRNPD (heterogeneous nuclear ribonucleoprotein D)
- NUPR1 (nuclear protein 1, transcriptional regulator)
- PTPRK (protein tyrosine phosphatase receptor type K)
- HTRA1 (HtrA serine peptidase 1)
- DUSP4 (dual specificity phosphatase 4)
- ASNS (asparagine synthetase (glutamine-hydrolyzing))
- DEPTOR (DEP domain containing MTOR interacting protein)
- ACADVL (acyl-CoA dehydrogenase very long chain)
- 1060P11.3
- EFEMP1 (EGF-like fibulin extracellular matrix protein 1)
- GUSBP11 (GUSB pseudogene 11)
- CSGALNACT1 (chondroitin sulfate N-acetylgalactosaminyltransferase 1)
- TM4SF1 (transmembrane 4 L six family member 1)
- IGKV1-5 (immunoglobulin kappa variable 1-5)
- ASS1 (argininosuccinate synthase 1)
- OLFM4 (olfactomedin 4)
- CTNND1 (catenin delta 1)
- SH3BGRL (SH3 domain binding glutamate rich protein like)
- ATM (ATM serine/threonine kinase)
- IGLJ3 (immunoglobulin lambda joining 3)
- TFPI2 (tissue factor pathway inhibitor 2)
- IGKV4-1 (immunoglobulin kappa variable 4-1)
- DDIT4 (DNA damage inducible transcript 4)
- TGM2 (transglutaminase 2)
- ABLIM1 (actin binding LIM protein 1)
- RGS1 (regulator of G protein signaling 1)
- DEPP1 (DEPP autophagy regulator 1)
- RAP1GAP (RAP1 GTPase activating protein)
- TIPARP (TCDD inducible poly(ADP-ribose) polymerase)
- TACSTD2 (tumor associated calcium signal transducer 2)
- STON1 (stonin 1)
- LAMP3 (lysosome associated membrane protein 3)
- ZBED2 (zinc finger BED-type containing 2)
- NELL2 (neural EGFL like 2)
- PCK2 (phosphoenolpyruvate carboxykinase 2, mitochondrial)
- TES (testin LIM domain protein)
- VAT1 (vesicle amine transport 1)
- PHGDH (phosphoglycerate dehydrogenase)
- CXCL13 (C-X-C motif chemokine ligand 13)
- TBC1D9 (TBC1 domain family member 9)
- BACE2 (beta-secretase 2)
- TSC22D3 (TSC22 domain family member 3)
- ITGB5 (integrin subunit beta 5)
- CXCL9 (C-X-C motif chemokine ligand 9)
- SNX7 (sorting nexin 7)
- IGKC (immunoglobulin kappa constant)
- IFITM1 (interferon induced transmembrane protein 1)
- GOLGA8H (golgin A8 family member H)
- PPOX (protoporphyrinogen oxidase)
- DDAH1 (dimethylarginine dimethylaminohydrolase 1)

Decreased expression (15):
HIGD1A CDC25A GLIPR1 SDC2 MALL PPIF PLK1 COMMD8 UCHL1 SNRNP25 MICB IDI1 HMGCR ACAT2 UBE2S
